Set: Parkinson disease summary associated genes, PMC6306622 (Table1)
Species: Homo sapiens
Database: Enrichr library Table Mining of CRISPR Studies
Study: PMC6306622
Set type: hits from tables of published CRISPR screens

Genes (18):
VPS13C VPS35 ATP13A2 PINK1 EIF4G1 PLA2G6 GIGYF2 GBA1 HTRA2 FBXO7 DNAJC13 DNAJC6 UCHL1 CHCHD2 MAPT SNCA LRRK2 SYNJ1
